CPC005 MCF7 6H-prozac-10.0
Homo sapiens, Enrichr library LINCS L1000 Chem Pert

Set type: genes differentially expressed after treatment with a drug or compound
Resource: https://clue.io/

Up-regulated or higher (18):
P2RY13, HECW1, ABCB6, NOTCH1, KDELR2, MOG, DNAJB12, ARID3B, CPD, SPATA6, DSG2, ZWILCH, IGHMBP2, ZWINT, KIR3DL1, LAP3, ERG28, RETSAT

Down-regulated or lower (17):
ADD3, ARHGAP25, ATP5MJ, CEP104, DDX19A, DDX23, FNBP1, GOLGB1, IGFBP1, IGFBP2, REX1BD, SGCB, ZNF787, ZNF79, ZNHIT2, ZNHIT3, ZNHIT6
